Gene list: CPC005 HA1E 24H-etoposide-10.0
Species: Homo sapiens
Database: Enrichr library LINCS L1000 Chem Pert
Set type: genes differentially expressed after treatment with a drug or compound
Resource: https://clue.io/

Up-regulated or higher (187):
UBQLN2, TMEM230, CFLAR, GNL3L, ARHGAP28, MBNL2, CAV2, ERAP1, ARHGDIA, MAGOHB, FERMT2, CAMK2G, AP2S1, CDK13, APMAP, ESR1, INF2, LOXL1, ASMTL, IMP4, CLN8, HADHA, HRC, PIP4K2A, GSAP,
KBTBD2, OR2B2, CCDC177, DDB1, DNAI2, ASB4, TMEM63A, SMIM7, LOC440792, MTCL1, ASXL2, CCDC106, AKT3, NOX4, HEBP1, ZWILCH, NFIB, INHBE, CDKN1C, BDH2, PRX, PICALM, KCNK1, DGCR6L, BGN,
CASP6, GDF10, CCNF, FOXC2, POLB, ADAMTS7, CHMP4A, STAT3, STXBP1, CLCN6, ASCL3, CEP83, LMO4, NR1H2, BLTP1, ATF1, HDAC6, CDH9, ZNF813, FAM184A, CCL20, CACNB2, AHR, ARL4A, OGT,
TATDN2, PRL, CD84, CDC40, DDX31, ADAP1, RTN3, CDC14B, DPY19L4, NRF1, EGR1, RASA1, WASHC3, CALU, TMEM59L, DDB2, MPC2, ZWINT, CASC3, ALDH3A1, MYBL2, SNTB2, EBAG9, AZGP1P1, CCR9,
INPP5D, CD86, HLA-DRA, CAPG, STOML2, ADH5, ABCA5, ENC1, HLF, ITPR2, SLC35B1, APOE, ELAVL2, AARS1, CAPZA2, BAHCC1, ASCL2, CREB3L1, CNOT4, AP1M2, NTRK2, ATG9A, RASGRF1, ZXDB, LIG3,
HYMAI, XYLB, PTK2B, DNASE1L1, CCHCR1, MYO1F, HNRNPH3, FAM90A1, TFEB, CEP164, CA3, ACSBG1, ZNF451, TNFAIP8, ARID4B, ZNF814, EPS8L1, FOXL1, IL16, HLTF, NUP214, ALG12, NPAT, ITGAE, HTR3A,
CA4, RBMX, ELOVL6, NSUN5, OCEL1, ATXN2L, ALDH1L1, ZNF816, STK39, SLC25A46, FBLN1, LOC440434, DDIT4, NSUN5P1, RPS6KA1, HTR2C, ENPP1, EDEM3, ACTL7A, GYS1, BHLHE40, IL21R, PCCB, FGFR2, ENDOU,
ARPC2, DLEC1, GAA, IFT74, MVB12B, NALF2, ADRA1A, FAM163A, UBE2C, ZSCAN32, MAPRE3, ATP2B1

Down-regulated or lower (138):
- ARHGDIB (Rho GDP dissociation inhibitor beta)
- ZNHIT6 (zinc finger HIT-type containing 6)
- APPBP2 (amyloid beta precursor protein binding protein 2)
- H2AZ2 (H2A.Z variant histone 2)
- ZPBP (zona pellucida binding protein)
- GK (glycerol kinase)
- ANKRD27 (ankyrin repeat domain 27)
- ZNF862 (zinc finger protein 862)
- MAPKAPK2 (MAPK activated protein kinase 2)
- ZC2HC1C (zinc finger C2HC-type containing 1C)
- CBFA2T2 (CBFA2/RUNX1 partner transcriptional co-repressor 2)
- ANGPT2 (angiopoietin 2)
- EGFR (epidermal growth factor receptor)
- PSME2 (proteasome activator subunit 2)
- C2CD2 (C2 calcium dependent domain containing 2)
- GNAS (GNAS complex locus)
- ME2 (malic enzyme 2)
- CAMSAP1 (calmodulin regulated spectrin associated protein 1)
- CEND1 (cell cycle exit and neuronal differentiation 1)
- CD86 (CD86 molecule)
- ASB1 (ankyrin repeat and SOCS box containing 1)
- LYRM1 (LYR motif containing 1)
- ACTR5 (actin related protein 5)
- BABAM2 (BRISC and BRCA1 A complex member 2)
- FGA (fibrinogen alpha chain)
- H2BC5 (H2B clustered histone 5)
- SMAD3 (SMAD family member 3)
- ANKRD36BP2 (ankyrin repeat domain 36B pseudogene 2)
- ANXA5 (annexin A5)
- DDR2 (discoidin domain receptor tyrosine kinase 2)
- CASP10 (caspase 10)
- ZNF783 (zinc finger protein 783)
- ATP6V1D (ATPase H+ transporting V1 subunit D)
- OXCT1 (3-oxoacid CoA-transferase 1)
- GPR25 (G protein-coupled receptor 25)
- GSTA1 (glutathione S-transferase alpha 1)
- FERMT2 (FERM domain containing kindlin 2)
- AP3S2 (adaptor related protein complex 3 subunit sigma 2)
- CEBPB (CCAAT enhancer binding protein beta)
- CHIC2 (cysteine rich hydrophobic domain 2)
- CAPNS1 (calpain small subunit 1)
- TFDP1 (transcription factor Dp-1)
- KIFBP (kinesin family binding protein)
- IPO9 (importin 9)
- GRK3 (G protein-coupled receptor kinase 3)
- ARID1A (AT-rich interaction domain 1A)
- RPN1 (ribophorin I)
- COL5A1 (collagen type V alpha 1 chain)
- APAF1 (apoptotic peptidase activating factor 1)
- DLX4 (distal-less homeobox 4)
- CES3 (carboxylesterase 3)
- FGF18 (fibroblast growth factor 18)
- H4C4 (H4 clustered histone 4)
- CDK10 (cyclin dependent kinase 10)
- HROB (homologous recombination factor with OB-fold)
- ZYX (zyxin)
- LSR (lipolysis stimulated lipoprotein receptor)
- H2AC8 (H2A clustered histone 8)
- DUSP3 (dual specificity phosphatase 3)
- CD7 (CD7 molecule)
- PATZ1 (POZ/BTB and AT hook containing zinc finger 1)
- AICDA (activation induced cytidine deaminase)
- COA1 (cytochrome c oxidase assembly factor 1)
- PXN (paxillin)
- GMIP (GEM interacting protein)
- ACTB (actin beta)
- NUS1P3 (NUS1 pseudogene 3)
- ZNF79 (zinc finger protein 79)
- DBH (dopamine beta-hydroxylase)
- AMOT (angiomotin)
- BTBD7 (BTB domain containing 7)
- CLDN9 (claudin 9)
- EML3 (EMAP like 3)
- CENPA (centromere protein A)
- ADCY2 (adenylate cyclase 2)
- ALDH18A1 (aldehyde dehydrogenase 18 family member A1)
- TIMM17B (translocase of inner mitochondrial membrane 17B)
- GTF2A1 (general transcription factor IIA subunit 1)
- ATP5MJ (ATP synthase membrane subunit j)
- BEND5 (BEN domain containing 5)
- FRAT1 (FRAT regulator of Wnt signaling pathway 1)
- ZNHIT2 (zinc finger HIT-type containing 2)
- ELMO1 (engulfment and cell motility 1)
- FRAT2 (FRAT regulator of Wnt signaling pathway 2)
- MYL9 (myosin light chain 9)
- ITGB5 (integrin subunit beta 5)
- CTTN (cortactin)
- CDH18 (cadherin 18)
- STAT5B (signal transducer and activator of transcription 5B)
- ENOPH1 (enolase-phosphatase 1)
- NENF (neudesin neurotrophic factor)
- SPDL1 (spindle apparatus coiled-coil protein 1)
- BAD (BCL2 associated agonist of cell death)
- SHTN1 (shootin 1)
- GABRA5 (gamma-aminobutyric acid type A receptor subunit alpha5)
- ATP5PD (ATP synthase peripheral stalk subunit d)
- DBN1 (drebrin 1)
- WASF3 (WASP family member 3)
- ATP8A1 (ATPase phospholipid transporting 8A1)
- CD84 (CD84 molecule)
- BTN3A1 (butyrophilin subfamily 3 member A1)
- EIF4G1 (eukaryotic translation initiation factor 4 gamma 1)
- COL4A6 (collagen type IV alpha 6 chain)
- FUBP1 (far upstream element binding protein 1)
- CALML3 (calmodulin like 3)
- CDH2 (cadherin 2)
- PTPN21 (protein tyrosine phosphatase non-receptor type 21)
- ADAM5 (ADAM metallopeptidase domain 5 (pseudogene))
- CD47 (CD47 molecule)
- RECK (reversion inducing cysteine rich protein with kazal motifs)
- GPATCH3 (G-patch domain containing 3)
- CDKL5 (cyclin dependent kinase like 5)
- CYP2D6 (cytochrome P450 family 2 subfamily D member 6 (gene/pseudogene))
- CTDP1 (CTD phosphatase 1)
- DENR (density regulated re-initiation and release factor)
- FOXG1 (forkhead box G1)
- CNTLN (centlein)
- TWF2 (twinfilin actin binding protein 2)
- GFI1B (growth factor independent 1B transcriptional repressor)
- ARMC8 (armadillo repeat containing 8)
- QTGAL (queuosine-tRNA galactosyltransferase)
- DEGS1 (delta 4-desaturase, sphingolipid 1)
- ARHGEF40 (Rho guanine nucleotide exchange factor 40)
- ASAH1 (N-acylsphingosine amidohydrolase 1)
- CNIH1 (cornichon family member 1)
- ZSCAN12 (zinc finger and SCAN domain containing 12)
- DBR1 (debranching RNA lariats 1)
- EGOT (eosinophil granule ontogeny transcript)
- DAXX (death domain associated protein)
- SGF29 (SAGA complex associated factor 29)
- ULK2 (unc-51 like autophagy activating kinase 2)
- LDLRAP1 (low density lipoprotein receptor adaptor protein 1)
- GPLD1 (glycosylphosphatidylinositol specific phospholipase D1)
- GORASP2 (golgi reassembly stacking protein 2)
- NAV2 (neuron navigator 2)
- SLC37A4 (solute carrier family 37 member 4)
- BMAL1 (basic helix-loop-helix ARNT like 1)
- MARCKS (myristoylated alanine rich protein kinase C substrate)
